# LJP006 HT29 24H-GDC-0941-0.12

Organism: Homo sapiens
Source: Enrichr library LINCS L1000 Chem Pert
Set type: genes differentially expressed after treatment with a drug or compound
Resource: https://clue.io/

Up-regulated or higher (36):
- JAG1 (jagged canonical Notch ligand 1)
- SLC2A3 (solute carrier family 2 member 3)
- PRKCB (protein kinase C beta)
- RAP1GAP (RAP1 GTPase activating protein)
- TNNC1 (troponin C1, slow skeletal and cardiac type)
- MVP (major vault protein)
- ACTN1 (actinin alpha 1)
- IFI27 (interferon alpha inducible protein 27)
- CYP4B1 (cytochrome P450 family 4 subfamily B member 1)
- CDH1 (cadherin 1)
- TIMP1 (TIMP metallopeptidase inhibitor 1)
- ANK3 (ankyrin 3)
- FAM111A (FAM111 trypsin like peptidase A)
- ZFP36L2 (ZFP36 like 2 zinc finger CCCH-type)
- MXRA5 (matrix remodeling associated 5)
- GPNMB (glycoprotein nmb)
- PAN2 (poly(A) specific ribonuclease subunit PAN2)
- DAPK1 (death associated protein kinase 1)
- CD44 (CD44 molecule (IN blood group))
- RAB13 (RAB13, member RAS oncogene family)
- MYO5C (myosin VC)
- ATP9A (ATPase phospholipid transporting 9A)
- SLC4A4 (solute carrier family 4 member 4)
- GOLGA8A (golgin A8 family member A)
- GALNT12 (polypeptide N-acetylgalactosaminyltransferase 12)
- SGK1 (serum/glucocorticoid regulated kinase 1)
- ISG15 (ISG15 ubiquitin like modifier)
- TSPAN8 (tetraspanin 8)
- RGS1 (regulator of G protein signaling 1)
- TFF1 (trefoil factor 1)
- LGALS3 (galectin 3)
- MSLN (mesothelin)
- IRS2 (insulin receptor substrate 2)
- CCN1 (cellular communication network factor 1)
- SLC24A3 (solute carrier family 24 member 3)
- FCGBP (Fc gamma binding protein)

Down-regulated or lower (40):
ADM, AMMECR1, CCNA2, CD36, CNN3, COL15A1, DNM1L, EREG, G0S2, GCLC, GOLT1B, GPI, GPRC5A, IGFBP5, INSM1, KLF9, LAMP5, LPL, LYPLA1, MARCKS, MED21, MYLK, NETO2, NIBAN1, PDGFD,
POSTN, RANBP1, RGS2, S100A7, SERPINA5, SGCB, SLC16A1, SNAI2, SUPV3L1, TMEM14A, TPBG, TUBB2A, UAP1, UCHL1, ZW10
